# Genes Changed In Mouse Microglia During Aging PMID26001565

Organism: Mus musculus
Source: Enrichr library HDSigDB Mouse 2021
Set type: gene signatures collected for Huntington's disease research
Resource: https://www.hdinhd.org/

Genes (383):
Abhd6, Acot7, Actl6a, Adam17, Adar, Alcam, Aldh1l2, Amigo1, Ankar, Anks6, Anp32a, Anxa2, Anxa3, Anxa4, Anxa5, Aoah, Ap3m1, Aplp2, Apoe, Arhgap18, Arhgap29, Armc3, Armcx2, Arsb, Arsg,
Arsk, Atf3, Atp8b1, Axl, B2m, B4galt3, Bach2, Bbs12, Bbs9, Bcl2l2, Bcl6, Bcl9l, Bcor, Bnc2, Bri3, C3, C4b, Cacybp, Capg, Capn1, Casp2, Ccdc117, Ccdc12, Ccdc90b, Ccl3,
Ccl4, Cd164, Cd22, Cd274, Cd36, Cd44, Cd48, Cd52, Cd63, Cd69, Cd74, Cd83, Cd9, Cd93, Cdc123, Cdc42ep3, Cdk5r1, Cdkn2a, Cdkn2aip, Ch25h, Chmp1b, Chst1, Chst2, Cib1, Cirbp,
Clec1a, Clec7a, Clic4, Clptm1, Cmtm7, Colgalt1, Cops2, Cox6a2, Cox6c, Cpeb1, Csf1, Csnk1a1, Cst7, Cstb, Ctnnd2, Ctse, Cul1, Cxcl10, Cxcl13, Cxcl14, Cxcl16, Cxcr4, Cybb, Cybc1, Cyfip2,
Daam1, Dclk2, Dhx33, Dhx58, Dmac2l, Dnajb1, Dusp1, E2f5, Echs1, Eed, Egln3, Egr1, Egr2, Eif3f, Ell2, Endod1, Enoph1, Epb41l3, Epsti1, Ermp1, F11r, Fam204a, Fam91a1, Fbxo30, Fbxo39,
Fchsd2, Fer, Fgl2, Flt1, Foxo1, Fth1, Fxyd5, Galnt12, Gcnt2, Ghr, Gltp, Glul, Gm2a, Gmcl1, Gng2, Gnptab, Golm1, Gpbp1, Gpc1, Gpnmb, Gpr65, Gpr84, Gspt1, Gusb, H2bc15,
Haao, Hectd2, Herc3, Hmgn3, Hpgd, Hsbp1, Hsd17b7, Id2, Idi1-ps1, Ier3, Ifi30, Ifit1bl1, Ifit2, Ifit3, Ifitm2, Igf1, Igf2r, Ikzf1, Il16, Il1b, Il1r1, Il2rg, Il7r, Impact, Ing4,
Insig1, Iqgap1, Iqsec2, Irf2bp1, Irf9, Itgax, Jag1, Jag2, Kcnj12, Kpna3, Lat2, Ldlrad3, Lgals1, Lgals3, Lgals3bp, Lmnb1, Lox, Ltf, Ly9, Map2k1, Map3k3, Marcksl1, Mdfic, Mif, Mmd,
Mmp12, Mrc1, Mrpl49, Mrpl50, Mrps25, Msrb2, Myo9b, Naalad2, Nap1l4, Ncapg2, Ncbp2, Nck1, Ndfip2, Nek6, Nit1, Npm1, Nrarp, Nrip1, Nup210, Nup43, Nup88, Ogfod1, Optn, P2ry12, P4ha1,
Pabpc1, Paip2, Parp12, Parp14, Pde2a, Pdgfa, Pdgfc, Pecam1, Phactr4, Pi4k2b, Picalm, Pik3cb, Plaur, Plcl2, Pld1, Plek, Plp2, Pnma2, Ppm1e, Ppm1l, Prdx5, Prkra, Psmb9, Rab21, Rab3d,
Rab6b, Rab7b, Rai14, Rap2b, Rassf3, Rbm5, Rcsd1, Rell1, Rgl1, Rgs19, Rgs2, Rgs7bp, Rhot1, Rnase4, Rnf141, Rnf25, Rngtt, Rpl22l1, Rpl28, Rpl3, Rpl34, Rpl36a, Rpl38, Rpl39, Rpl9,
Rps11, Rps15, Rps24, Rps3, Rps8, Rps9, Rras2, Rsad2, S100a8, S100a9, Sccpdh, Scmh1, Scoc, Sdc3, Selenop, Selenow, Sema4b, Serinc3, Serpine1, Serpinf1, Sesn1, Sgce, Sh3bgrl, Sh3bp2, Sh3pxd2b,
Shtn1, Sla, Slamf8, Slamf9, Slc16a6, Slc1a4, Slc24a3, Slc2a1, Slc2a3, Slc2a6, Slc39a12, Slc39a4, Slc40a1, Slc44a2, Slco2b1, Smpdl3a, Snn, Snrpb2, Snta1, Snx15, Spp1, Sqor, Srebf2, Srgn, Srprb,
Srxn1, Ssb, St14, St8sia6, Stard8, Stat1, Stat2, Stau2, Stk17b, Sucla2, Sugt1, Tank, Tbc1d8, Terf2, Tgfbi, Tgfbr1, Tgfbrap1, Thtpa, Tial1, Tjp1, Tlr2, Tm6sf1, Tm9sf2, Tmc7, Tmem135,
Tmem144, Tmem154, Tnfaip8l2, Tnfrsf17, Tnfsf13b, Tpd52, Tpd52l2, Tpm4, Traf6, Trak2, Trappc2l, Trim25, Trim59, Trpv4, Tspan14, Ttyh2, Tubb2a, Txndc15, Ube2e2, Uhrf1, Upf3a, Usp18, Usp2, Usp38, Vat1,
Vcam1, Vezf1, Vps4a, Wipf2, Xdh, Yme1l1, Zbtb44, Zcchc3

Study: PMID:26001565
